Organism: Homo sapiens
Source: Enrichr library HDSigDB Human 2021
Set type: gene signatures collected for Huntington's disease research
Resource: https://www.hdinhd.org/

Genes (100):
- PBX3 (PBX homeobox 3)
- HSPA8 (heat shock protein family A (Hsp70) member 8)
- ATP6V0A1 (ATPase H+ transporting V0 subunit a1)
- CADM2 (cell adhesion molecule 2)
- SGCZ (sarcoglycan zeta)
- PTPRD (protein tyrosine phosphatase receptor type D)
- NEDD4 (NEDD4 E3 ubiquitin protein ligase)
- IGF1R (insulin like growth factor 1 receptor)
- PTPRS (protein tyrosine phosphatase receptor type S)
- DLG2 (discs large MAGUK scaffold protein 2)
- NRG3 (neuregulin 3)
- GRM7 (glutamate metabotropic receptor 7)
- BAZ2B (bromodomain adjacent to zinc finger domain 2B)
- NOL4 (nucleolar protein 4)
- GABRG3 (gamma-aminobutyric acid type A receptor subunit gamma3)
- SOX6 (SRY-box transcription factor 6)
- PLP1 (proteolipid protein 1)
- EGFR (epidermal growth factor receptor)
- DMD (dystrophin)
- KCNQ5 (potassium voltage-gated channel subfamily Q member 5)
- ROBO2 (roundabout guidance receptor 2)
- TENM2 (teneurin transmembrane protein 2)
- IL1RAPL1 (interleukin 1 receptor accessory protein like 1)
- PENK (proenkephalin)
- SYT1 (synaptotagmin 1)
- KCNMA1 (potassium calcium-activated channel subfamily M alpha 1)
- SDK2 (sidekick cell adhesion molecule 2)
- RIMS1 (regulating synaptic membrane exocytosis 1)
- CDH8 (cadherin 8)
- GRIA1 (glutamate ionotropic receptor AMPA type subunit 1)
- LRRC4C (leucine rich repeat containing 4C)
- PHF21A (PHD finger protein 21A)
- SORCS1 (sortilin related VPS10 domain containing receptor 1)
- ADGRB3 (adhesion G protein-coupled receptor B3)
- NEDD4L (NEDD4 like E3 ubiquitin protein ligase)
- SLIT2 (slit guidance ligand 2)
- CKB (creatine kinase B)
- SLIT1 (slit guidance ligand 1)
- CACNA1C (calcium voltage-gated channel subunit alpha1 C)
- GPM6B (glycoprotein M6B)
- CST3 (cystatin C)
- KCND2 (potassium voltage-gated channel subfamily D member 2)
- MDGA2 (MAM domain containing glycosylphosphatidylinositol anchor 2)
- GRID2 (glutamate ionotropic receptor delta type subunit 2)
- SGIP1 (SH3GL interacting endocytic adaptor 1)
- CDH18 (cadherin 18)
- MACROD2 (mono-ADP ribosylhydrolase 2)
- RORA (RAR related orphan receptor A)
- MCTP1 (multiple C2 and transmembrane domain containing 1)
- CNTNAP2 (contactin associated protein 2)
- CSMD1 (CUB and Sushi multiple domains 1)
- KIRREL3 (kirre like nephrin family adhesion molecule 3)
- FGF12 (fibroblast growth factor 12)
- RBFOX1 (RNA binding fox-1 homolog 1)
- KALRN (kalirin RhoGEF kinase)
- PTPRZ1 (protein tyrosine phosphatase receptor type Z1)
- LRRTM4 (leucine rich repeat transmembrane neuronal 4)
- STRBP (spermatid perinuclear RNA binding protein)
- SNAP25 (synaptosome associated protein 25)
- OPCML (opioid binding protein/cell adhesion molecule like)
- SLC1A2 (solute carrier family 1 member 2)
- PHACTR1 (phosphatase and actin regulator 1)
- SLC8A1 (solute carrier family 8 member A1)
- LRFN5 (leucine rich repeat and fibronectin type III domain containing 5)
- NFIA (nuclear factor I A)
- DOCK3 (dedicator of cytokinesis 3)
- REEP1 (receptor accessory protein 1)
- PPP2R2B (protein phosphatase 2 regulatory subunit Bbeta)
- MAP2 (microtubule associated protein 2)
- LRP1B (LDL receptor related protein 1B)
- ANK3 (ankyrin 3)
- TOX3 (TOX high mobility group box family member 3)
- FMNL2 (formin like 2)
- PNISR (PNN interacting serine and arginine rich protein)
- NLGN1 (neuroligin 1)
- GALNTL6 (polypeptide N-acetylgalactosaminyltransferase like 6)
- RALYL (RALY RNA binding protein like)
- MAP4K4 (mitogen-activated protein kinase kinase kinase kinase 4)
- TTR (transthyretin)
- ROBO1 (roundabout guidance receptor 1)
- BCL11A (BCL11 transcription factor A)
- CDC42BPA (CDC42 binding protein kinase alpha)
- NRG1 (neuregulin 1)
- CADPS (calcium dependent secretion activator)
- DGKI (diacylglycerol kinase iota)
- GRIA2 (glutamate ionotropic receptor AMPA type subunit 2)
- LSAMP (limbic system associated membrane protein)
- GRM5 (glutamate metabotropic receptor 5)
- NKAIN2 (sodium/potassium transporting ATPase interacting 2)
- NRXN1 (neurexin 1)
- DCC (DCC netrin 1 receptor)
- KCNIP4 (potassium voltage-gated channel interacting protein 4)
- NRXN3 (neurexin 3)
- FGF14 (fibroblast growth factor 14)
- HS6ST3 (heparan sulfate 6-O-sulfotransferase 3)
- CHD8 (chromodomain helicase DNA binding protein 8)
- FBXL17 (F-box and leucine rich repeat protein 17)
- ENOX1 (ecto-NOX disulfide-thiol exchanger 1)
- GPR158 (G protein-coupled receptor 158)
- ZBTB20 (zinc finger and BTB domain containing 20)

Gene list: Genes Changed In Migrating Neuroblasts Of zQ175DN Vs WT PMID32681824
Study: PMID:32681824
